Organism: Mus musculus
Source: Enrichr library Drug Perturbations from GEO
Set type: genes differentially expressed after treatment with a drug or compound
Resource: http://www.ncbi.nlm.nih.gov/geo/

Up-regulated or higher (261):
1200015M12Rik, 1200016E24RIK, 3930401B19Rik, Actb, Actg1, Actr3, Adgrd1, Aldh1a2, Alox5ap, Anxa1, Apoe, Arg1, Arhgdia, Arhgdib, Arpc1b, Arpc2, Asah1, Atp6ap2, B2m, B4galt1, Bcl2a1d, Bgn, C1qa, C1qb, C1qc,
C1ra, C1s1, C2, C3, C4b, Calr, Cbr2, Ccdc80, Ccl6, Ccl8, Ccl9, Cd14, Cd163, Cd38, Cd52, Cd53, Cd68, Cd74, Cfd, Cfl1, Chi3l1, Ckap4, Clec4d, Clec7a, Clu,
Cnn3, Col1a1, Col1a2, Col3a1, Col4a5, Col5a2, Col6a1, Col6a2, Cotl1, Csf1r, Csrp2, Cstb, Ctnnb1, Ctsb, Ctsc, Ctsh, Ctss, Ctsz, Cxcl1, Cxcl12, Cxcl2, Cyba, Cybb, Cyp1b1, Dcn,
Dmkn, E430024C06RIK, Eef1a1, Eef1b2, Efhd2, Emilin2, Emp3, Ero1a, F13a1, Fcer1g, Fcgr2b, Fcgr3, Fcna, Fn1, Fndc1, Folr2, Fpr2, Fstl1, Fth1, Gas6, Gatm, Gfpt2, Gm10268, Gm10335, Gm12191,
Gm12508, Gm19579, Gm6788, Gm8225, Gnai2, Gng10, Gpx1, Grn, H2-L, H2az1, H3f5, Hexa, Hmgn2-ps1, Hp, Hspa5, Ier3, Ifi202b, Ifitm1, Ifitm2, Ifitm3, Igfbp4, Igkv6-23, Itgb2, Itm2a, Jund,
Lcn2, Lgals1, Lgals3, Lgmn, LHFP, Lilrb4a, Lipa, LOC100044627, LOC100503055, LOC100503721, LOC100504949, Lox, Loxl1, Lrg1, Lum, Ly6a, Ly86, Lyve1, Lyz1, Lyz2, Mgp, Mmp12, Morf4l2, Mpeg1, Mrc1,
Msn, Mt1, Mt2, Myrf, Nfkbia, Nherf1, Nkain4, Nnat, Npl, Npm1, Oat, P4hb, Pcna, Pfn1, Pla2g7, Plac8, Plek, Pltp, Ppia, Prr13, Ptgis, Ptma, Rack1, Rap1b, Rdh10,
Rhoj, Rnase2a, Rnase4, Rpl10, Rpl10a, Rpl15, Rpl17, Rpl17-ps10, Rpl23, Rpl23a, Rpl27a, Rpl3, Rpl31-ps12, Rpl31-ps17, Rpl32, Rpl34, Rpl35, Rpl35a, Rpl37a, Rpl38, Rpl39, Rpl4, Rpl41, Rpl6, Rpl7,
Rpl9, Rplp0, Rplp1, Rpn1, Rps11, Rps14, Rps16-ps2, Rps18-ps6, Rps2, Rps21, Rps23, Rps26, Rps27a, Rps27rt, Rps28, Rps29, Rps3a1, Rps4x, Rps5, Rps6-ps4, Rps7, Rps8, S100a4, S100a8, S100a9,
Saa3, Sdcbp, Sec61g, Selenop, Serpina3n, Serping1, Serpinh1, Spp1, Sh3bgrl3, Shisa5, Gda, Slpi, Snrpg, Sparc, Spcs3, Srgn, Ssr3, Tceal9, Timp1, Tmem119, Tmem176a, Tmem176b, Tmsb10, Tmsb4x, Lcp1,
Tpm3, Tpm4, Tpt1, Tyrobp, Ubb-ps, Uba52, Ugdh, Vkorc1, Wfdc17, Xbp1, Xist

Down-regulated or lower (339):
Aacs, Abca8a, Acaa1b, Acaca, Acacb, Acad11, Acadl, Acadm, Acads, Acadvl, Acat1, Acbd4, Acly, Aco2, Acp5, Acsl1, Acss2, Adh1, Adig, Adipor2, Agpat2, Ak2, Alad, Alas2, Aldh1a7,
Aldh1l1, Aldh6a1, Aldoa, Amy1, Ank, Aoc3, Aox1, Aplp2, Apol6, Apoo, Asns, Atp5f1a, Atp5f1b, Atp5f1c, Atp5f1d, Atp5f1e, Atp5me, Atp5mf, Atp5mj, Atp5mk, Atp5pb, Atp5pd, Atp5pf, Atp5po, Aurkaip1,
Bag1, BB144871, BC031181, Bcap31, Bcat2, Bckdha, Bckdhb, Bkgd, Bnip3, Bscl2, C1qtnf12, Ca5b, Cav1, Cav2, Cavin2, Cbr1, Ccnd2, Cd1d1, Cd59a, Cdo1, Cebpa, Ces1d, Ces1f, Chchd10, Chchd2,
Chpt1, Cidea, Cidec, Cisd1, Ckb, Cmbl, Comt, Cox19, Cox4i1, Cox5a, Cox5b, Cox6a1, Cox6b1, Cox6c, Cox7a2, Cox7c, Cox8a, Cox8b, Coxfa4, Cs, Csde1, Csrp1, Scp2, Cyb5a, Cyb5b,
Cyc1, Dbi, Ddt, Decr1, Dgat1, Dgat2, Dlat, Dnajc15, Gpt, Dynll2, Dynlrb1, Ech1, Echdc1, Echs1, Eci1, Eif4ebp1, Elovl6, Emc6, Eno1b, Enpep, Epas1, Ephx2, Etfa, Etfb, Fabp5,
Fads3, Fah, Fasn, Fdx1, Fgfrl1, Fh1, Fitm2, Fmo1, Fxyd1, G0s2, G6pdx, Gapdh, Gatd3a, Gchfr, Gde1, Ghitm, Ginm1, Glrx5, Glul, Cycs, Gm10221, Gm16374, GM3601, Gpat3, Gpd1,
Gpd2, Gpihbp1, Gpx4, Gpx8, Grpel1, Gsta4, Gstm1, Gstz1, H2bc13, H2bc4, Hacd2, Hadh, Hadha, Hadhb, Hcfc1r1, Hebp1, Hibadh, Hibch, Higd2a, Hk2, Hmgcs1, Hsd11b1, Hsd17b10, Hsd17b12, Hsd17b4,
Hspd1, Idh1, Idh3b, Idh3g, Ifi27, Ifrd1, Igfbp5, Igfbp6, Inmt, Insig1, Iscu, Ivd, Ldha, Lipe, Lpin1, Lpl, Malat1, MARC2, Mcrip2, Mdh1, Mdh2, Mfng, Mgll, Mgst2, Mgst3,
Mknk2, Mlf2, Mlxipl, Mmd, Mmut, Mpc1, Mpc2, Mtln, Myh11, Myl6, Nckap1, Ndufa1, Ndufa10, Ndufa12, Ndufa13, Ndufa2, Ndufa3, Ndufa5, Ndufa6, Ndufa7, Ndufa8, Ndufa9, Ndufb10, Ndufb11, Ndufb3,
Ndufb4c, Ndufb5, Ndufb6, Ndufb7, Ndufb8, Ndufb9, Ndufc1, Ndufs1, Ndufs2, Ndufs3, Ndufs5, Ndufs6, Ndufs7, Ndufs8, Ndufv1, Ndufv2, Ndufv3, Nudt18, Oaz1-ps, Orm1, Ormdl3, Pank3, Park7, Pccb, Pcx,
Pde3b, Pdha1, Pdhb, Pdk4, Pgd, Pgk1, Phlda3, Phyh, Pkm, Plaat3, Pmpcb, Pnpla2, Pnpla3, Rbp4, Rbp7, Polr2l, Pon1, Ppa1, Prdx3, Prdx6, Prxl2a, Psmb7, Ptms, Pxmp2, Pmp22, Pygb,
Pygl, Qdpr, Rbpms2, Reep6, Retn, Romo1, Rras, S100a1, Scd2, Sdha, Sdhb, Sdhc, Sdhd, Selenbp1, Serpina1b, Sfxn1, Slc1a5, Slc24a3, Slc25a1, Slc25a10, Slc25a3, Slc25a39, Slc25a5, Slc27a1, Slc2a4,
Slc36a2, Smdt1, Smoc1, Sncg, Sod1, Sorbs1, Sparcl1, Srebf1, Srsf5, Suclg1, Sult1a1, Swi5, Taldo1, Me1, Tecr, Thrsp, Timm17a, Timm23, Tkt, Tma7, Tmem120a, Tmem120b, Tmem134, Tmem205, Tpm2,
Trarg1, Trf, Tspo, Uck1, Uqcr10, Uqcr11, Uqcrc1, Uqcrc2, Uqcrfs1, Uqcrh, Vcp, Vegfb, Ybx3

Gene list: PRISTANE 15979 mouse GSE17297 sample 3228
Study: GSE17297
